# CPC006 SKMEL28 6H-BRD-K05649647-20.0

Organism: Homo sapiens
Source: Enrichr library LINCS L1000 Chem Pert
Set type: genes differentially expressed after treatment with a drug or compound
Resource: https://clue.io/

Up-regulated or higher (107):
ABR, ACTG1, ADH5, ANP32A, APBA1, APEH, ARHGEF3, ASRGL1, BIRC5, BMAL1, C2CD5, C5, CA14, CASKIN2, CBLL1, CCL25, CDH3, CDHR1, CDK18, CEP76, CFAP68, CHST5, CMC2, COPS7B, COQ6,
COQ8A, CPD, CRTAP, CZIB, DEFB1, DNAH9, DNMT3L, DNTTIP2, DYNC2LI1, EDEM1, ENDOU, ERC2, FBN1, FBXL12, FBXO9, FRMPD1, FRS3, FSCN1, HERC6, HERPUD1, HSD17B11, HTR2C, HTR5A, IDH3A, INPP4A,
INPP5B, INPP5D, ITSN2, KCNQ1, KLF3-AS1, KLHL26, KRT31, MNAT1, MTMR1, NCKAP1, NPM1, NPM3, NQO2, NR0B2, OGFRL1, P2RY14, PAX4, PKP3, PLSCR2, PLXDC1, PLXNA1, PLXNB1, POLD4, POLR1HASP, RAB11FIP2,
RBCK1, RBM15B, RFPL2, RFX1, RIMS2, RNASEH2A, RPA2, SIRT3, SLC22A1, SLC29A1, SLC30A10, SLC38A7, SRC, SSTR3, STX1A, TMEM39B, TPM1, UBQLN2, UTP25, VEGFA, XK, ZNF821, ZNF83, ZNF839, ZNF84,
ZNF93, ZNHIT1, ZNRF4, ZP2, ZPBP, ZRSR2, ZZEF1

Down-regulated or lower (56):
USP22, STAT5B, ESRP2, NRIP1, IGF2BP2, CNOT6, EGFR, MELK, NALF2, ZXDB, EML3, BRCA1, ELOC, AKR7A2, GNL3L, ARHGAP15, CLDN7, IMPG1, ADCY2, MTCL1, ABHD2, HFE, ESRRA, CIB2, SNHG20,
ACRV1, IL13RA1, TNFRSF4, PLPP1, SLC35F2, ITCH, HEBP2, EAF2, CYFIP2, CD4, ADGRE5, ZXDC, CRIPT, FEV, BBS4, BRD4, FN1, CEP85, STAMBP, EPB41L1, AHNAK, NGRN, PIK3R4, CENPC, TSPAN3,
POP4, BCKDHB, AHCYL2, BABAM2, ADCK2, ERLIN1
